Organism: Mus musculus
Source: Enrichr library Gene Perturbations from GEO
Set type: genes differentially expressed after knockdown, knockout, mutation or overexpression of the named gene
Resource: http://www.ncbi.nlm.nih.gov/geo/

Up-regulated or higher (303):
1200016E24RIK, 3930401B19Rik, 4833410I11Rik, Abcd3, Ablim3, Ackr4, Acot7, Adamts15, Adh1, Aebp1, Ager, Anxa1, Apoe, Arg1, Arg2, Asah1, Asprv1, Atp6v1a, AY036118, Basp1, BC100530, Bgn, Bmp5, Bnip3, Bpgm,
C1qb, C1qc, C1rb, C1s1, C2, C3, C4b, Calml4, Camp, Cbr2, Cbx6, Ccl6, Ccn2, Cd14, Cd177, Cd200, Cd24a, Cd300lf, Cd34, Cdc42bpg, Cdkn1c, Cdo1, Cebpd, Cfh, Chchd10,
Chi3l1, Chia1, Chlsn, Cirbp, Ckap4, Clec4d, Clu, Cog7, Col1a1, Col1a2, Col3a1, Col4a1, Col6a1, Col6a2, Copg2os2, Cp, Crip1, Cry2, Ctdsp2, Ctsd, Ctsh, Ctsl, Cul4a, Cxcl1, Cxcl12,
Cxcl15, Cxcl17, Cxcr2, Cyb5r3, Cyp2a5, Dbi, Dcn, Ddit4, Dpep1, Dpt, Dram1, Drc12, Dusp1, Ecm1, Ednrb, Egr1, Eln, Elovl1, Emp3, Erln, Etv5, F13a1, F2r, Fabp5, Fasn,
Fdx1, Fhl1, Flot1, Fmo2, Fn1, Fos, Fosb, Foxj1, Fstl1, Gask1b, Gclc, Gcsh, Gja1, Glrx, GM19831, Gm3579, GM3601, Gm4076, Gpc3, Gpx3, Grina, Grn, Gsn, Gsta4, Gsr,
H6pd, Hadh, Hba-a1, Hbb-b1, Higd1c, Hmgcs1, Hp, Hsd11b1, Idi1, Ier3, Ifitm1, Ifitm2, Ifitm3, Ifitm6, Igf2, Igfbp4, Igfbp5, Igfbp7, Igkv8-30, Igsf6, Il1b, IL1F9, Il33, Il6, Insig1,
Kank2, Kcne4, Kcnj8, Kctd10, Lamb3, Lamc1, Lamc3, Lamp2, Larp1, Lbh, Lcn2, Ldha, Lgals1, LHFP, Lilrb4a, Limch1, LOC630855, Loxl1, Lratd2, Lrg1, Lss, Ltf, Ly6c1, Lypd2, Lyz1,
Lyz2, Mamdc2, Marcks, Mest, Mfap4, Mfge8, Mgp, Mlc1, Mmp12, Mmp19, Mmp2, Mmp9, Msr1, Msrb3, Muc1, Mvp, Mxra7, Mydgf, Myh7, Myl9, Mylk, Myo1h, Ndrg2, Nedd4, Ngp,
Niban2, Nkx2-2, Nnmt, Nrn1, Nupr1, Olfml3, Id3, P4hb, Pak4, Pam, Pbld2, Pcolce2, Pdpn, Pf4, Pgam1, Pgd, Pigr, Pink1, Pkm, Pla2g7, Plac9, Plpp3, Pls3, Pmvk, Ppic,
Prdx5, Prelid3b, Pkd2, Prmt8, Prx, Ptgs1, Ptms, Pmp22, Pxn, Tns1, Rab11fip5, Rab15, Rab31, Rbm3, Reg3g, Retnla, Rhou, Rnase4, Zfp36, Rnf149, S100a11, S100a4, S100a6, S100a8, S100a9,
Saa3, Scd1, Scgb3a1, Sdc4, Selenbp1, Serpina3n, Serpine2, Serping1, Sfrp2, Sftpa1, Sftpb, Sftpc, Sftpd, Sgk1, Spp1, Slc11a1, Slc12a2, Slc16a3, Slc26a4, Slc2a1, Slc39a1, Slc39a8, Slc43a3, Slc6a6, Smim1,
Snx17, Snx7, Socs3, Sod3, Sparc, Sparcl1, Spon1, Sqle, Steap4, Stfa2l1, Stfa3, Tagln, Tgfbi, Tgfbr3, Thbs1, Timp2, Timp3, Tmem176a, Tmem176b, Tmem198b, Tpm2, Uqcc5, Vim, Vnn1, Wfdc17,
Wfdc2, Wfdc21, Zbtb42

Down-regulated or lower (297):
P2ry10, Cd48, Plek, Hspa8, Rps18-ps6, Dusp5, Ikzf3, Cyb561a3, Stk10, Gm5643, Rpl39-ps1, Aplnr, Tspan13, BC094435, Nap1l1, Rps7, Bhlhe40, Rpl23a, Tgif1, LOC100044627, Hck, Dnajb1, Calr, Iglc2, Rps5,
Marco, Syngr2, Acp5, Ctla2a, Erp29, Ptprc, Ccnl1, Krt19, Dnaja1, H2-Aa, Gm19980, Hspd1, Hsph1, Jpt1, Rpl35a, AW112010, LOC100048552, Fabp1, Ear2, Serp1, Plet1, Sdf2, S1pr4, Magt1, Axl,
Mertk, Pnpla7, H4c3, Itgax, Cacybp, Cst3, Il2rg, Ivns1abp, Ggta1, Trf, Gngt2, Supt4b, Lsp1, Cbfb, Pde3b, Prdx2, Pxdc1, Mcemp1, 2900001G08Rik, Thy1, Tcra, Ifrd1, Rpl13a, Ncoa4-ps, Cav1,
Lpl, GM20253, Cybb, Klra18, Npm1, H2-Q7, Ear1, Hvcn1, Rps12, Cd3d, Klra3, 3830403N18Rik, Tnfsf13, Rps21, Ifng, Lcp1, Lyve1, Cd79a, Kazald1, Stmn1, Gzmb, Anapc13, Gimap4, C030046G05, H2-Ab1,
Atp6v0d2, Dock10, Dhrs3, Hsp90ab1, Cd74, Irf8, Gpr171, Serpinh1, Gpbp1, H2-DMb2, Bpifa1, Frmd4a, A130040M12Rik, Rpl10, Il18, Nop10, Itgb7, Manf, Mndal, Pdia4, Zfand2a, Nr4a1, Igkv6-23, Eef1g, Gimap6,
Perp, Rpl27a, Pou2af1, Trim25, AI504432, Mast3, Fam107b, Ptprb, Ddx17, Gm12481, Tagap1, Rel, H2bc13, Rplp1, Ndufa1, Rpl17, Baz1a, Rpl13, Ccl21a, Stk17b, Niban1, Trav9d-3, Anxa5, D630039A03Rik, Gas5,
Evl, Rplp2, Paip2, Lsm5, Cd9, Tek, B2m, Rpl11, Rpl37a, Gimap8, Creld2, Gdpd3, Ywhah, Jchain, Vps37b, Hexa, Gmfg, Mien1, Pltp, Ubc, Pcna, Tob2, LOC433053, Pparg, Ripply3,
Ms4a1, Mpeg1, Pdia3, Abracl, Rpl38, Nkg7, Ccl5, Rpl34, Hsp90b1, Cd53, Rpl6, Cytip, Snrpe, Smc4, Spcs3, Wsb1, Gm2a, Neurl3, Rps13, Cox7a2l, Naca, Rasgef1b, Rpl22, Ear3, Tbx21,
Cks2, Cd79b, Cks1b, SIGLEC5, Rpl28, H2bc4, Fpr1, Mki67, Ahsa2, AU020206, Rps15, Klra8, Tnfrsf13c, Slc6a2, Eef1b2, Rps11, H2-Q6, Rps10, Tma7, Hsp90aa1, Nabp1, Rpl36al, Hspe1, LOC381765, Ets1,
Dnajc9, S100g, Spn, Saraf, Pla2g15, Tmco1, Gzma, Hspa5, Chordc1, Il2rb, Klrg1, Ccl22, Rpl17-ps10, 2410006H16Rik, Stip1, Gm19579, Cd69, Ccl3, Rps24, Srsf5, Thbd, Stap1, H2-Eb1, Rpl23, H3f5,
Tnfaip3, H2-T23, Hnrnph3, Ccr7, Chsy1, Rps8, Cd83, Magoh, Clk1, Rpl7, Nr4a3, Tlr2, Mcoln3, Septin9, Ptges3, Hmgn2-ps1, Hnrnpc, Igkv6-15, Rplp0, Dll1, Krt79, Rps15a, Cyp2f2, Cct7, Abcg1,
Fau, Eif4a2, Ddx5, Mrc1, Rpl26, Lrrfip1, Gm7536, Rpl27, Cd2, Rps3a1, Itgb2, Snrpg, Tmsb10, Cct5, Itgal, Tmsb4x, Gvin1, Ear12, Arhgdib, Tubb5, Dynlrb1, Rps29

Gene list: BMI1 Deficiency mouse GSE30852 sample 350
Study: GSE30852
